Organism: Homo sapiens
Source: Enrichr library LINCS L1000 Chem Pert
Set type: genes differentially expressed after treatment with a drug or compound
Resource: https://clue.io/

Up-regulated or higher (49):
NAXD, DYNC2LI1, DHX9, NKAPD1, COIL, IGLV6-57, AASS, TLCD3A, RHOV, HSD17B11, BIRC2, FSCN1, CDC14B, PLCE1, BAG3, DSG2, FAIM, MTCL1, JUN, WWC2, COL4A3, NOTCH1, C5, VAV3, GRN,
ASGR2, ITFG2, BATF, GCLC, BRCA2, KLHDC2, FSD1, PRKAG2, CEP76, MNAT1, NRIP3, CDC45, ACAA2, CPNE6, ENPP1, CPD, ADH5, DNAH9, CKB, ETHE1, GHR, NQO2, APOC4, RNH1

Down-regulated or lower (35):
ALOX5, DTNA, ZNF83, ARFIP1, ATAD3A, DTL, CD86, BBIP1, ALPG, RAB4A, CASKIN2, CMAS, DHRS2, FMO2, SMAD3, HSPH1, APOE, ATXN1, ARHGEF6, NOP14-AS1, ELF5, ZNF821, FGF18, CD47, HAVCR1,
CCNF, DYNLL1, LOC400084, NTRK2, GABBR1, HLTF, INF2, CALCRL, ZNF862, BTNL3

Gene set: CPC005 A375 6H-lasalocid sodium-10.0
